Experiment: ARNTL2 KD HUMAN GSE50588 CREEDSID GENE 2785 UP
Species: Homo sapiens
Database: ChEA3 benchmark signatures
Content: genes that go up after a single transcription factor is knocked out, knocked down or overexpressed (GEO study)

Genes (307):
GCDH, ST3GAL4, UPF3A, RIMKLA, NUDT9, TIMD4, MCEE, TAPBP, FXR2, MGST1, H1-2, GGACT, TMEM101, CBLL1, CRK, ST3GAL1, GZMH, SPECC1, NARF, MARCHF7, IFI27L1, TPX2, TMEM109, ACOT7, CXCL8,
FOS, ZNF638, ZCRB1, SPAG5, YTHDF3, CEBPB, BAX, LSM4, ADAM17, TRAK1, EIF4E2, ATXN2L, EP300, SNORD38A, SLC5A3, NUTF2, PPP6R1, APRT, CHAC1, DUSP1, MCM4, HINT3, PLAAT4, GALM, KAT6B,
PLOD2, C1GALT1C1, PHF20, COPG2, CLOCK, PHTF1, WEE1, MYB, AGTPBP1, SLC10A7, CBX3, NEK6, SPRYD4, CTH, LHFPL2, CA5B, KAT2B, TMUB1, NR4A2, MRPS33, MBD1, GRINA, RAB21, SRSF7, ENPP2,
SLC16A3, ATP6V1H, PYCARD, NDE1, SLC43A3, FRRS1, GATAD2B, EXOSC2, LEAP2, PDE4B, ABHD3, MPST, GMPR, CD1D, ZNF223, STARD13, GBE1, ZBTB25, SLC10A3, NOD2, TIA1, GSDME, SCAMP2, VAMP2, NT5DC2,
TRAK2, MKNK1, EGR1, RHOBTB3, CIAO1, RCC1, DNM1L, FADS1, DRC7, UBR4, ARRDC5, RAB33A, GCN1, NRG3, TM9SF3, APOBEC3H, ASS1, RHBDD2, GNGT2, CSTF3, UGDH, HMGCS1, MPV17, BTN3A2, BID,
ATOX1, INIP, CTBS, B3GALNT1, BMF, PDS5B, GLG1, CUTA, ZNF773, F2R, CDK2AP2, CCR2, CLPP, APOBEC3C, PISD, H2BC9, TNPO3, WDR46, CYP4V2, RGS1, MRPL4, ARMCX2, PLEC, STAG1, SLC38A5,
H2AC6, OGFOD3, PPM1A, CLC, INSIG2, VGLL4, PHKB, PPP3CC, PAFAH1B3, HDDC3, EVA1B, DPAGT1, ZNF282, NCLN, LRP5L, SNORA28, ZNF669, NR1H2, TOP1, EGLN1, CKAP2, STXBP2, RGS2, SNAP23, GMPPA,
RIPK4, FABP4, ICMT, OPTN, APOBEC3B, IL4I1, SND1, AHCYL1, SLC25A10, KIF1B, PEX11G, PFKFB4, ACYP1, RAX2, ASPM, CPNE5, LIMA1, SEMA5A, PITRM1, MARCHF6, SLC5A8, TP53I3, NDUFAF2, TMEM160, LAMP5,
NHP2, ARV1, PGRMC2, POP7, FMNL1, COG6, HMGB1, ENOSF1, COG4, MIR221, RGS16, LSM12, BCAT2, DPM3, SEPTIN6, NAA60, CDIPT, KLF2, STAT3, CMTM3, B4GALT7, MED11, DHCR24, UBE2H, MRPS5,
XPO1, PIR, LEP, ELOA, GNA15, NMRAL1, NANS, MAP2K2, DUSP5, SMCR5, ALS2, SLC33A2, ATP6AP1, LONP1, SOS1, SLC8A3, EBLN2, PAXIP1-AS2, GNB1L, SNORD14A, GCNT2, SMARCAD1, PTK2B, COASY, H2AC20,
PPP1CB, TMEM223, BUD23, SIL1, ZCCHC8, TRAFD1, TMEM106C, UQCRHL, FZD3, KLF9, CERS2, TRABD2A, ASB3, SP110, SNORA3B, KYAT1, HILPDA, TBC1D17, TYMSOS, CD38, EEF1A1, ATP11B, DERL1, POU2F1, CHUK,
NDC1, NOA1, SF3B6, SNORD13, LIG1, ZNF584, NPC2, CD27-AS1, CENPK, ZNF529, CCND1, GALNT18, UVRAG, ST3GAL3, ST3GAL2, CHCHD6, PRRC1, TOR4A, GPR65, EPC1, DUSP28, ARHGEF6, BBX, RALY, SLC37A4,
SASH1, MTFR2, SNN, SRGN, KCTD20, AGPAT1, RPS19BP1
